Gene set: BRD-K42256568
Species: Homo sapiens
Database: Harmonizome dataset LINCS L1000 CMAP Chemical Perturbation Consensus Signatures
Set type: small molecule perturbation
Association: gene-small molecule associations by differential expression of gene following small molecule perturbation
Measurement: gene expression by L1000 assay

Increased expression (14):
- FAIM2 (Fas apoptotic inhibitory molecule 2)
- DNAJC22 (DnaJ heat shock protein family (Hsp40) member C22)
- PPFIBP2 (PPFIB scaffold protein 2)
- PLEKHA6 (pleckstrin homology domain containing A6)
- TTLL7 (tubulin tyrosine ligase like 7)
- CNTNAP2 (contactin associated protein 2)
- MOG (myelin oligodendrocyte glycoprotein)
- VGLL4 (vestigial like family member 4)
- DHTKD1 (dehydrogenase E1 and transketolase domain containing 1)
- FNTA (farnesyltransferase, CAAX box, subunit alpha)
- DFFB (DNA fragmentation factor subunit beta)
- RIC3 (RIC3 acetylcholine receptor chaperone)
- CTNNA2 (catenin alpha 2)
- ACHE (acetylcholinesterase (Yt blood group))

Decreased expression (18):
RUVBL1, RPS6, USP9Y, DDX3Y, PDS5A, DRAP1, TTTY15, KDM5D, PRKY, MBD5, NFKB2, RBFA, NEDD4L, DHRS1, SFTPD, ZFY, UBXN1, RPL17
